# CPC006 U937 6H-sb 225002-11.1

Organism: Homo sapiens
Source: Enrichr library LINCS L1000 Chem Pert
Set type: genes differentially expressed after treatment with a drug or compound
Resource: https://clue.io/

Up-regulated or higher (85):
ANG, CBLL1, WDR26, ALPG, CDH3, C2CD5, SMYD3, ARMH3, BECN1, BLOC1S1, LMX1B, PHKB, ACSL1, ASRGL1, GRID2, GDPD5, FAM153A, CDHR1, ASB4, COL1A1, GYS1, ERLIN1, SNCA, MACIR, BAIAP3,
KAZN, FAM149B1, FGF8, KDM4B, CIB2, AKAP13, PIK3R4, DYRK1B, FBXO9, IMPG1, AGO1, AKAP1, ANGEL2, IPO7, PPP1R13L, STX1A, DYNLL1, DCAF10, APEX1, CTSS, HAVCR1, AK5, ALDH3B1, ATP2B1, BLNK,
DMAC2, ABCD3, KRT5, ELK1, ELAVL1, DYNC2LI1, CTBP2, CERS4, HAGH, ITSN1, MAP7D3, CAT, CLN5, DPM3, EGFR, KLHDC8A, LEPR, TSC22D3, ART3, KIF1B, DNAJC12, CXCL3, ADH5, RASGRF1, ACSL5,
CTNNA1, MVB12B, HDGFL3, PPP1R12B, ANKRD12, PKP3, NOL3, HESX1, GZMK, MAGOHB

Down-regulated or lower (66):
ABL1, ACOX1, ALMS1, AOX1, APMAP, ARID1A, ARPC2, ASPH, ATP5F1D, BNC2, BRCA2, BSPRY, C1QBP, CASP1, CDC14B, CENPC, COCH, COPS7B, CRHR2, CSNK1A1, CTTN, CYLD, DICER1, DNAH9, DRICH1,
DSN1, EML3, GATA1, GH1, HSPA1A, HSPH1, IFFO1, IFNA14, IGHM, ITGA5, ITGB3, KAT7, KHDRBS3, KLHL26, LHFPL6, LIMCH1, LOC220594, MAGEB2, MAU2, MELK, NPEPL1, NR2F6, NR3C1, NRG1, NRIP3,
PMPCA, PNLIPRP2, PRY, RREB1, SMNDC1, SPEN, ST3GAL6, TIMM9, TMEM97, ZNF586, ZNF783, ZNF79, ZNF821, ZNF862, ZNHIT2, ZNHIT6
